Organism: Rattus norvegicus
Source: Enrichr library TG GATES 2020
Set type: genes differentially expressed in rat or human cells and tissues after a compound
Resource: https://toxico.nibiohn.go.jp/english/

Genes (42):
- Mfsd2a (MFSD2 lysolipid transporter A, lysophospholipid)
- Slc10a2 (solute carrier family 10 member 2)
- Sds (serine dehydratase)
- Cks2 (CDC28 protein kinase regulatory subunit 2)
- Dimt1 (DIM1 rRNA methyltransferase and ribosome maturation factor)
- Mgmt (O-6-methylguanine-DNA methyltransferase)
- Ldaf1 (lipid droplet assembly factor 1)
- Arpc4 (actin related protein 2/3 complex, subunit 4)
- Ro60 (Ro60, Y RNA binding protein)
- Smc2 (structural maintenance of chromosomes 2)
- H2-q7-ps1 (histocompatibility 2, Q region locus 7 like, pseudogene 1)
- Mga (MAX dimerization protein MGA)
- Sephs2 (selenophosphate synthetase 2)
- Pabpn1 (poly(A) binding protein, nuclear 1)
- S100a8 (S100 calcium binding protein A8)
- NAIP3
- Pklr (pyruvate kinase L/R)
- RT1-CE16 (RT1 class I, locus CE16)
- Cisd2 (CDGSH iron sulfur domain 2)
- Tkfc (triokinase and FMN cyclase)
- Got1 (glutamic-oxaloacetic transaminase 1)
- Slc6a6 (solute carrier family 6 member 6)
- Rtn4 (reticulon 4)
- Id2 (inhibitor of DNA binding 2)
- Obp3 (alpha-2u globulin PGCL4)
- Colec12 (collectin sub-family member 12)
- Galnt1 (polypeptide N-acetylgalactosaminyltransferase 1)
- Insig1 (insulin induced gene 1)
- Dhfr (dihydrofolate reductase)
- Klf12 (KLF transcription factor 12)
- Dek (DEK proto-oncogene)
- Ccdc93 (CCC complex scaffolding subunit CCDC93)
- Thumpd1 (THUMP domain 1 NAT10 acetyltransferase adaptor)
- Olr59 (olfactory receptor 59)
- Stambpl1 (STAM binding protein-like 1)
- LOC102554796
- Cdr2 (cerebellar degeneration-related protein 2)
- LOC102547700 (uncharacterized LOC102547700)
- Nap1l3 (nucleosome assembly protein 1-like 3)
- Sparcl1 (SPARC like 1)
- Tsc22d3 (TSC22 domain family, member 3)
- Slamf9 (SLAM family member 9)

Gene list: 24hr glibenclamide
